Perturbed factor: STAT3 (DataSet_01_180)
Organism: Homo sapiens
Source: KnockTF
Method: differential expression after knockdown or knockout of a transcription factor or cofactor; direction is not given

Most changed genes, in the source's order (500):
GBP5 ISG20 LGALS7B TNFSF10 CXCL10 STAT3 SCG5 MX2 LGALS7 CXCL1 AMTN RPL15 CXCL8 C1S BST2 BCL7B IL1B ITGA5 LY6D RSAD2 AIM2 MAEA FEZ2 CCL5 DENR
IL20RB HELZ2 SLC15A3 MARCKSL1 LAMP3 SPP1 ALCAM SERPINE1 C1R EPAS1 AHNAK2 FABP4 CELSR2 KANK4 TPRG1L KRT16 IFIT2 MXD1 RTN4 CRABP2 LSM14A MTMR11 H2BC5 PROM2 COQ5
GBP1 RDH16 GBP2 SCAMP1 PLAU IRF7 IFITM1 TSPAN9 UROS TSPAN10 SLC16A3 IL6 SRXN1 DLX5 JUN CHPF SAMD9L CD47 ALDOC ULK1 CAPNS2 FJX1 NDRG1 PLAAT4 FBXO32
VANGL2 H2AC19 CA12 UBA7 IFI35 KLHL12 CNTNAP2 TFAP2C NSMF LYPD3 MMP28 SNRNP27 EPDR1 MFGE8 TYMP IFIT3 IFIH1 PTGS2 CGB5 CTHRC1 BTG1 SH3PXD2A STARD7 STAT2 CXCL14
XPR1 NEFL OAS1 ISG15 CGB1 SHISA5 POLE3 TAP1 NEXN TPST1 DCBLD1 C1RL DEPDC1B MAPK3 RASD2 APCDD1L TENT5A MTDH PARP10 MAOA BNIP3 TNFAIP3 NDRG4 PTGES3 AXL
LEMD1 NAV1 NUPR1 COL16A1 YPEL5 SERPINE2 ANXA10 NT5C3A RTP4 NTAQ1 PTGFRN PNO1 WARS1 GAL3ST4 PINK1 TDRD7 H2AC6 SEMA4B BMP2 XAF1 H2AC18 PARP9 IL10RB RPRM MTSS1
DCAKD HSPA5 SLC7A11 MXD4 DDIT4 ABCA1 CCL3L3 NR0B1 SAR1B MPC1 ENO2 S100A14 CRIP2 SPOCK1 LY6E CLDN11 ESYT1 CD99L2 DNAJB4 ARHGAP19 CDH13 CDH11 KRT14 H2BC21 OAF
MAL2 TMEM45A ZNF185 CYP1A1 IPO11 RABAC1 TMEM154 CAPG AURKA SIPA1 H1-2 CLDND1 KRT6B H2AC20 MVP CYBA CKS2 CYP2J2 LMTK3 TSHZ2 PLAUR RBP1 ETS2 FBLN2 CUEDC1
STOM OPTN S100A8 MANBA H2BC12 KMT5A COL4A1 PLCG2 CCNA2 EMP3 KCTD3 U2AF1 IL36G SCO2 CDC25B PDLIM7 ZNF544 FGFBP1 N4BP1 MT1E HDGF PAM HCAR2 DSCC1 ZBED2
ZFAND6 LHPP OLFML2A SIX5 DNAJB2 CCL3 PFKFB4 LARP6 GNB1 JUND LOC338758 OAZ2 SEMA4D ZSWIM8 IRAK2 MYD88 ID1 RAB5B LRRC69 ZNFX1 MBTPS1 PRSS8 PARP14 GGACT GPER1
IL7R ZBTB43 TM2D3 FTH1 LACTB TDG CMPK1 TMEM132A GFOD1 CROT PSTPIP1 MBP RDH11 SCARB2 HAS3 FBXO6 MAP4K2 DSP XYLT2 SECISBP2 PHF11 DLEU1 CITED2 EVI5L SAT1
FCRLA VGLL4 COMMD5 ARK2C GABARAPL1 SLC25A23 BLMH RRAS SHANK2 ATL3 CD68 CDC42EP4 SPON2 HNRNPA0 TFAM IRF1 LRP10 ACKR3 ATP1B1 HCP5 SLC7A8 LGALS3BP LINGO2 SLC16A9 HES2
SAMD9 OAS3 TLN1 DNAJC25 TMEM219 ABHD8 CXCL16 TIMM10 LCOR LOC81691 YAP1 CYP1B1 STARD10 ITGB5 B3GNT1 SFXN1 DHX58 CEACAM1 BUB1 BCAT1 TACC1 TOP1MT GRN KLHDC8B CDKN1A
DDAH1 ANKRD13C PLEKHA4 LEPROTL1 CHST15 CGN SEPHS1 PLXDC2 PRRG2 IGFBP6 SOX9 PLEKHA8P1 FAR2 TNFRSF14 PPP1R14C PTPRF STAT1 SNHG7 PPP2R5B BET1 KCNK6 KCTD11 TP53INP1 HMOX1 FLNB
MOSPD3 IL24 PTHLH CSPG4 CIAO2A SUSD6 IFIT1 CBFB ADGRG1 NCAPG CMPK2 NOMO2 FAM91A1 NOP16 MCOLN3 SNORD16 SLC41A1 CTSB WFDC21P LAMP2 PTH2R NCALD PDGFC LUZP1 CDCA4
GLDN COL4A5 APOBEC3B ENTPD7 RHOU FGFR1OP2 MNS1 FRMD6 LPAR5 QSOX1 NBPF10 DOLPP1 PRMT3 SLC2A1 MAP2 A4GALT IMP4 DDX21 P4HA2 STING1 KLHL24 KDM5B OPN3 COL4A6 HSH2D
THOC1 ZC3H8 OSGEP SH3BGRL3 DUS2 TMEM140 ATOSB SERPINB2 NCF2 BBX ZIC2 NRBP2 ORMDL1 MKNK2 TTYH3 CNN3 TAPBP SYT7 FCMR TEAD2 DPH2 PMEPA1 GYG1 SH3KBP1 SHANK3
NOLC1 POGLUT3 PPM1F BCAT2 GTF3A TROAP NEFH TACC2 BAMBI YWHAH LIN54 LOC388588 KRT13 KPNA3 SMAD6 CCDC34 ASAP3 SCRN1 PLOD1 IGFBP3 TXLNA LPP ATP2B4 MED28 CALML3
LRFN3 PARM1 BNIP3L MDK NFE2L3 DNASE2 CTBS ELOA MYO18A NUDT3 KCNS3 HEBP2 CITED4 FST LYAR CDCA3 TRIM56 ANKIB1 DNAJA1 CLEC16A ZBTB22 ADA CKAP2L CCDC92 PROCR
AARSD1 HEATR1 MOAP1 TNC PRKCA UCHL5 CDC20 RYR1 CTSD GSDME CHMP5 CKAP4 SPEN SERF2 TBL1X PTBP3 THBS1 ZNF532 NCOA7 AGPS GCLC SLC44A2 LOC401127 TBC1D2B KIF23
